# Freshly Isolated Germinal Center GSE128710 1

Organism: Mus musculus
Source: Enrichr library RNAseq Automatic GEO Signatures Mouse
Set type: genes differentially expressed between conditions of a GEO RNA-seq study

Up-regulated or higher (250):
Actg1, Ada, Adk, Aicda, Ak2, Akt1, Anp32b, Anxa2, Apobec1, Arpc5l, Asf1a, Asf1b, Atad5, Atp11a, Rad54l, Bak1, Basp1, Birc5, Brca1, Bub1b, Bzw2, C2cd2l, Ca13, Carhsp1, Casp2,
Cbx3, Ccdc88b, Ccna2, Ccnb2, Ccnd3, Ccp110, Cdc20, Cdc25b, Cdc45, Cdc6, Cdc7, Cdca3, Cdca7, Cdca7l, Cdca8, Cdk2, Cenpn, Cenps, Cep55, Chaf1a, Chaf1b, Cisd1, Cited2, Cks1b, Clip2,
Clspn, Cnot9, Csrp2, Ctnnal1, Cyp51, Dbf4, Dbi, Dcaf12, Dck, Dhfr, Dna2, Dnajc9, Dnmt1, Dstn, Dut, E2f1, E2f2, E2f8, Eaf2, Efnb1, Ehd3, Endou, Enpp1, Esco2, Ezh2,
Fdps, Foxm1, Gapdh, Gcsam, Glrx3, Gm10182, Gm13237, Gm13394, Gmnn, Gng12, Gpsm2, Gyg1, H1f10, H2ax, H2az1, Havcr1, Hells, Helq, Hmces, Hmgb2, Hmgb3, Hmgn1, Hmgn3, Hnrnpm, Hpf1,
Hpse, Dap, Ift22, Ighg1, Igkc, Igkv2-137, Itpa, Jchain, Kif11, Kif23, Knstrn, Kntc1, Kpnb1, Lck, Lgr5, Lig1, Lipc, Lmnb1, Lmo4, Lrrc49, Mad2l1, Mbd2, Mcm10, Mcm2, Mcm3,
Mcm4, Mcm5, Mcm6, Mcm7, Mef2b, Mki67, Mms22l, Mrpl18, Mrpl49, Msmo1, Mtf2, Mthfd2, Mtmr14, Mybl1, Mybl2, Naa40, Nasp, Ncapd2, Ncapg2, Ncaph, Ndc1, Neil1, Nek2, Nelfe, Nmral1,
Nsd2, Nuggc, Nup62, Optn, Oxct1, Pafah1b3, Paics, Parp8, Paxip1, Pclaf, Pcna, Phf19, Pidd1, Plxnb2, Pnn, Pola1, Pola2, Pole, Polr2g, Pomp, Ppp4r2, Prim1, Prim2, Psat1, Psip1,
Psma1, Psmd13, Ptgr1, Pttg1, Rab35, Racgap1, Rangap1, Rassf6, Rbl1, Rcc1, Reln, Rfc2, Rfc3, Rfc4, Rfc5, Rfwd3, Rgcc, Rgs13, Rnf10, Rpa1, Rpap3, Rrm1, Rrm2, S1pr2, Sae1,
Scimp, Sfxn1, Sh2b2, Sh3bgrl2, Siva1, Slbp, Rfc1, Slc7a5, Smagp, Smarca4, Smc2, Smc4, Smco4, Smpd4, Snrpa1, Acat2, Sqle, Ssbp3, Ssna1, Stard4, Stau2, Stmn1, Suv39h1, Sypl1, Tacc3,
Tcf19, Tfdp1, Timd2, Timeless, Tipin, Tk1, Tmem131, Tmem14c, Tmpo, Top1, Top2a, Tpi1, Tuba1b, Tubb5, Tubg1, Txn1, Uchl3, Uhrf1, Ulbp1, Ung, Vdac3, Xrcc1, Xtbd1, Ywhae, Zfp207

Down-regulated or lower (250):
Abca1 Abca2 Abcg1 Adam19 Adgre5 Afap1 Aff1 Aff3 Ahdc1 Ahnak Anxa6 Arap2 Arhgef18 Arhgef3 Arl4c Atp10d Atxn1 B2m B4galnt1 B4galt5 Bcl2 Bcl9 Bhlhe41 Bicral Birc3
Cacna1e Cacna1i Capg Carmil1 Ccnd2 Ccr6 Ccr7 Cd38 Cd55 Cdyl2 Ceacam1 Cemip2 Chd2 Chst10 Chst15 Ckap4 Cnn3 Cobll1 Crebl2 Crem Csnk1g3 Ctss Cyb561a3 Cyp4f18 Cytip
Dclk2 Dennd4b Dennd5a Dgka Dicer1 Dock10 Dok2 Dop1b Dpp4 Ehd1 Emp3 Esyt1 Exoc6b Fam167a Fam43a Fbxl20 Fcmr Fcrla Fgd2 Fosb Fosl2 Foxo3 Fry Gdf11 Gimap4
Gimap5 Gimap6 Glipr2 Gm11346 Gm2a Gpr132 Gpr183 Grap2 Gucd1 Gvin2 Gvin4 H2-D1 H2-K1 Hck Herc1 Herc2 Hes1 Hhex Hivep1 Hs3st1 Hsd17b11 Ids Ier2 Ifi203 Ift140
Ighd Iglc2 Iglc3 Iglv3 Il10ra Il10rb Il27ra Il2rg Il6st Iqsec1 Irak2 Irak3 Irf2bpl Irs2 Itga4 Itgb7 Itm2b Itpr1 Jarid2 Junb Kat6b Kctd12 Kdm5b Kdm6b Klf13
Klf4 Kmt2c L3mbtl3 Ldlrap1 Lfng Lgals9 Litaf Lmo2 Lpcat1 Lrba Lrp6 Ly6d Macf1 Malt1 Maml2 Man1a Map3k1 Mga Mgat4a Mideas Ms4a4c Mycbp2 Myl12b Ndst1 Nedd9
Nfkbid Nlrc3 Myc Notch2 Nr4a1 Nr4a3 Nrros Otud7b P2ry10 Patj Pdia4 Peak1 Pecam1 Pglyrp1 Phf1 Pim3 Plaur Plbd1 Plxnd1 Pml Pnrc1 Pou6f1 Ppm1l Prkce Pkd1
Ptpn14 Ptprj Rabac1 Rasgef1b Rassf5 Rhob Rigi Rilpl2 Rin3 Ripor2 Rnf144a Rnf145 Rnf167 Rnf213 Rogdi Rsu1 Runx3 S100a10 S100a11 Satb1 Sbk1 Scd1 Scml4 Sdhaf1 Sell
Sla Serpina3g Serpinb1a Setbp1 Setd1b Sh2d2a Sh2d3c Sh3bp2 Shisa5 Sik1 Ski Slc2a3 Slfn8 Smad3 Smarca2 Snn Socs3 Socs5 Spata13 Spns2 Sptbn1 Ssh1 Ssh2 St3gal1 Stk10
Sub1 Tbc1d5 Tgfbr2 Themis2 Tk2 Tle3 Tmem154 Tnfrsf1b Tnrc6b Tob2 Tpst2 Treml2 Tsc22d1 Ttc28 Ubl3 Vps13d Vps37b Zbtb10 Zbtb18 Zc3h12c Zeb2 Zfp318 Zfp831 Zmiz1 Zmynd11

Study: GSE128710
